Gene list: AC-20-SO29_0.01uM
Species: Homo sapiens
Database: Harmonizome dataset NIBR DRUG-seq U2OS MoA Box Gene Expression Profiles
Description: Dose=0.01uM, Fluvoxamine, 5-HT Reuptake Inhibitors targeting SLC6A4 (Novartis, 5324346)
Link: https://pubchem.ncbi.nlm.nih.gov/compound/5324346
Set type: drug perturbation
Association: gene-drug perturbation associations by differential expression of gene following drug perturbation
Measurement: gene expression by RNA-seq

Increased expression (2):
- MRPL57 (mitochondrial ribosomal protein L57)
- MRPL37 (mitochondrial ribosomal protein L37)

Decreased expression (1):
TUBGCP3
